# methylprednisolone 6741 rat GSE490 sample 3664

Organism: Rattus norvegicus
Source: Enrichr library Drug Perturbations from GEO
Set type: genes differentially expressed after treatment with a drug or compound
Resource: http://www.ncbi.nlm.nih.gov/geo/

Up-regulated or higher (246):
Gda, Lamc1, Txnrd1, Trim63, Btg1, Ifrd1, H19, Iqsec1, Dlk1, Bnip3l, Pdk4, Vegfa, Ppp2r5a, Cfb, Pfkfb3, Slc3a2, Klhdc3, Nfkbia, Ca3, Capg, Spp1, Trim54, Ifitm3, Ywhah, Eif5,
Slc25a5, Mt2, Myf6, Plod2, Ctsh, Pla2g2a, Sqstm1, Mycbp2, Rps8, Acadm, Nr4a1, Smarcd2, Hdlbp, Ccnl1, Pik3cd, Mgp, Ugdh, Insig1, Eif4ebp1, Ckmt2, Crispld2, C1r, Mdh2, Gnas, Atg13,
Myh6, Slc28a2, Hk2, Rpl6, Plekhm2, Aqp1, Uqcr11, Gadd45a, Ppp1cb, Zfp36, Il4r, Eif4a2, Atp1a2, Ldb3, Ubald1, Tsc22d1, HBA1, Csnk1d, Eif2b4, Actn2, Arrdc1, Pla1a, Znrf1, C1qb, Akap12,
Ppard, Pecam1, Timp2, Hbb-b1, Rplp0, RT1-CE12, Ndufs7, Myc, Asph, Col1a2, Pgam1, G3bp2, Dab2, Txnip, Calu, Sult1a1, Ercc1, Rps24l7, Cebpd, Spry1, Tcp11l2, Col5a2, Angpt2, Atp2a2, Pkm,
Slc2a4, Schip1, Plagl1, Sdc4, Rack1, Csrp2, Mapk14, Pim3, Clu, Errfi1, Clec10a, B2m, Eif3b, Psmd11, Lgals3, Trappc6b, Sh2b3, Rhoj, RT1-CE16, Litaf, Rpl17, Fcgr2b, Per2, Ubb, Ctsb,
Xdh, Rhob, Tnnc2, Picalm, Ptpn1, HIAT1, Psap, Pttg1ip, Ppp1r15a, Itgb1, Fmo1, Rpl7a, Serping1, Il6r, Npm1, Atp2a1, Mt1a, Lox, Arf5, Rps3a, Rrad, Ctsl, Postn, Mstn, Dnajb5,
Gnpat, Wipf3, Plekha1, Col1a1, Lyve1, Cebpb, Pcbp4, Hspb1, Hbbl1, Slc25a4, Cyp27a1, C1s, Myl11, RT1-Cl, Igfbp3, Auh, LOC100365106, Tnni2, Rps3, Anapc16, Ndufv2, Ccl20, Ece1, Rpn2, Svil,
Bcl2l1, Arl4a, Pnrc1, Tpi1, Mgst2, Mafk, Grb10, Rps9, Zfp106, Pvalb, Fn1, Ldha, Col3a1, Eef2k, Ctss, Rps14, Dusp1, Ppp1r1a, Timp1, Map1lc3b, Tspo, Psme4, Eno1, Pde4b, Ddx3x,
Pfkfb4, RT1-A, Sgk1, Lyz2, Slc41a3, Klf9, Hnrnpab, Psme2, Tufm, Hbp1, Ube2g2, Jph2, Pxn, Rheb, Serinc5, Bmal1, Cyp7b1, Serpine1, RT1-A2, Slc25a17, Grina, Junb, Ubc, Psme1, Tcap,
Glul, Mat2a, Pdha1, Tns1, Lcn2, Sdcbp, Pabpc4, Synj2, Akap1, Ucp3, Nucleolin, Gas6, Hmox1, Igf2, Serpina3n, Atp6v0c, Hp, Rpl36, Acadvl, Rab11fip3, Btg2

Down-regulated or lower (354):
Acadl, Acat1, Acsl1, Actb, Actg1, Ak1, Akr1a1, Aldh2, Ampd1, Anxa2, Anxa5, Ap2m1, Aph1a, Apoe, Asb2, Atf3, Atp1b1, Atp1b3, Atp5f1a, Atp5f1c, Atp5f1d, Atp5f1e, Atp5mc1, Atp5mc2, Atp5pb,
Atp5pd, Atp5po, Atp6v1f, Bcat2, Bckdha, Bhlhe40, Bhlhe41, Bin1, Blmh, Cacna2d1, Cacng1, Calm1, Calm2, Canx, Capn3, Capza2, Casq1, Cbfb, Cd1d1, Cd200, Cd24, Cd48, Cd59b, Cd63, Cd74,
Cd81, Cdc42, Cdc42ep3, Cdk4, Chrna1, Churc1, Cited2, Clcn1, Cltc, Cox4i1, Cox5b, Cox6a1, Cox7a2, Cox7a2l, Cox7b, Cox8a, Cox8b, Coxfa4, Cpa1, Cpt1b, Crip2, Crp, Cryab, Csde1, Csrp1,
Cst3, Ctbp1, Ctdsp1, Cuta, Cxxc5, Cyb5r1, Cyb5r3, Cyc1, Cycs, Dact2, Dapk2, Dbp, Dcaf6, Ddit3, Decr1, Dhrs7c, Dlat, Dnaja2, Dnm1, Dtd1, Dynll1, Ech1, Eef1a1, Eef1a2, Eef1g,
Egr1, Eln, Elob, Eloc, Emp1, Eno3, F2r, Fabp3, Fdft1, Fkbp1a, Ftl1, Fxyd1, G0s2, Gabarapl2, Gnb2, Gng11, Gng5, Gpd2, Gpx1, Gpx3, Gpx4, Grn, Gstm2, Gstm7, Gstp1,
H1f0, H2az1, Hadha, Hmga1, Hmgb1-ps33, Hnrnpa3, Hras, Hsp90ab1, Hspa8, Hspb6, Hspd1, Idh1, Idh2, Irs1, Jup, Kcnc4, Kcnj11, Klhl41, Lamtor1, Ldhb, Lgals1, Lmna, LOC100361259, LOC100362049, LOC100362110,
LOC100363434, Rpl19l4, LOC100366233, LOC257642, Micos13, LOC361942, LOC499182, LOC499355, LOC501503, Ndufs6, LOC687048, LOC688090, Cox6b1, Loxl1, Ltbp1, Map2k1, Mapk3, Mapk6, Marcks, Mdh1, Meox2, Mgll, Mgst3, Mllt3, Mmp14,
Morf4l2, Mpc1, Mrpl23, mt-Atp6, mt-Co2, mt-Co3, mt-Cytb, mt-Nd1, mt-Nd2, mt-Nd4, mt-Nd5, Myadm, Mybpc1, Mybpc2, Mybph, Myh1, Myh2, Myh3, Myl1, Myl12a, Myl12b, Myl2, Myl3, Myl4, Myl9,
Myoc, Myod1, Myog, Ndrg2, Ndufa3, Ndufa5, Ndufa6, Ndufa9, Ndufab1, Ndufb2, Ndufb3, Ndufb4, Ndufb6, Ndufb8, Ndufb9, Ndufc1, Ndufc2, Ndufs4, Ndufs5, Ndufs8, Ndufv3, Neb, Nedd4, Neu2, Nexn,
Nol3, Nphp1, Nrarp, Nrp1, Nudt4, Nutf2, Oaz1, Or10al4c, Oxr1, P2ry2, Papss1, Park7, Pcna, Pdk2, Pdlim3, Pea15, Pebp1, Pf4, Pfn1, Pgam2, Pgk1, Pgm1, Phb2, Phka1, Pkia,
Pmepa1, PMF31, Pnrc2, Pomp, Ppia, Ppp1ca, Prdx1, Prdx2, Prkaca, Prkar1a, Prnp, Psmb2, Psmb5, Psmb6, Psmc5, Psmd2, Ptma, Ptp4a1, Ptp4a2, Ptpn3, Pygm, Qdpr, Rab10, Rab5b, Rbbp7,
C8h15orf61, RGD1562409, Cd36l1, Rnpep, Rpl13a, Rpl17-ps1, Rpl19, Rpl24, Rpl26, Rpl27, Rpl29, Rpl39, Rpl3l, Rpl4, Rpl5, Rplp2, Rps11, Rps15, Rps17, Rps18, Rps21, Rps25, Rps26, Rps27l, Rps29,
Rps7, RT1-Da, S100a4, Scarb1, Scn1b, Sdc2, Sdhaf2, Selenow, Serbp1, Serinc1, Serpinh1, Sfxn3, Sirt2, Slc16a3, Slc25a11, Slc25a3, Slc6a8, Smpx, Snn, Sod1, Sparcl1, Srebf1, Syngr2, Tecr, Tfrc,
Timm17a, Timm23, Tjp1, Tle1, Tle5, Tma7, Tmsb10, Tmsb4x, Tnnt3, Tomm20, Tpm2, Tpt1, Trim8, Tuba1a, Tuba1b, Tuba1c, Tuba4a, Tubb5, Txn2, Uba52, Ube2b, Uqcrc2, Vdac1, Vezf1, Ybx3,
Ywhae, Ywhag, Zfand6, Zfp36l1

Study: GSE490
